# Ethanol-6000 mg/kg in Saline-Rat-Liver-1d

Organism: Rattus norvegicus
Source: Enrichr library DrugMatrix
Set type: genes differentially expressed in rat or human cells and tissues after a compound
Resource: https://ntp.niehs.nih.gov/drugmatrix/

Up-regulated or higher (295):
Depp1, Mgst1, Serpina11, Timm8a1, Acp2, Dynll1, Mgmt, Wsb2, Ltap1, Cyp3a23-3a1, Ldhal1, F10, Cops9, Hmgcr, Desi2, Nr0b2, Adtrp, Cfi, Rpl29, Lipc, Gclm, Arl8b, Stbd1, Hspe1, Kdelr2,
Mpst, Prkd3, Rrbp1, Txndc15, Cdh1, Npm1, Ssr3, Calm2, Hsd17b10, Rps10, Guk1, Cox5a, Mvd, Asgr1, Hadhb, Hypk, Rbbp7, Acaa2, Itih4, Vps51, Mrfap1, Dnajc9, Rai14, Cxcl1, Atp5mf,
Gsta2, Rpl18, Tmem205, Fabp1, Akr7a3, Serpina3c, Cpn1, Itm2c, Slc27a2, Grpel1, Mst1, Gsr, Ccl6, Dctpp1, Rbm25l1, Gabarap, Lamtor2, Smim14, Cdc50a, Rpl23, Tgoln2, Cct2, Hmgb1, Acaa1b, Pigu,
Tmem14c, Enpp2, Tubb4b, Aadat, Arf5, Furin, Vkorc1, Tarbp2, Atp5f1a, Kcna2, Hspb8, Cth, Scarb1, Bcap31, Mtss1, Marveld1, Stard10, Psmd4, Sult1e1, Stmn1, Rps8, Lsr, Dusp11, Mrnip, Ghdc,
Sorbs1, Fth1, Srek1ip1, Rbis, Ndufa3, Katnbl1, CES5, Igfbp2, Gbe1, Adi1, Spc24, Rpl10, Col18a1, Reln, Cyp2c6, Snrpel1, Spp2, Asgr2, Jade1, Gk, Calm3, Pdia3, Wbp1l, Pacc1, Ap2m1,
Wbp2, Atp5f1d, Sod1, Rpl39, A2m, Cd302, Sub1, Proc, Rpl6, RGD1564906, Nsdhl, Pigr, Plau, Lss, Nptn, Rps17, Etfb, Slc22a1, Hprt1, Rpsa, Lamp2, Hsd17b2, Zc3h15-ps3, Gchfr, Ftcd,
Enpep, Myd88, Cpt1a, Prdx1, Mbl1, C1s, Crot, Fcgrt, Fbxw5, Trir, Cyp51, Tram1, Ncl-ps1, Timm13, Ephx1, F5, Asic3, Slc66a2, Sdcbp, Gamt, Acads, Nudt4, Xirp1, Serpina3n, Serpina10,
Cdk1, Pgcka1, Mtarc2, Ran, Tusc3, Ndufb10, Slc10a1, Mki67, Tubb5, Mpc1, Prkar1a, Ndufa5, Cisd1, Tmbim6, Fabp7, Slc22a7, Amfr, Gda, Emc3, Fads1, Sec11a, Auh, Fgb, Cltc, Msmo1,
Nme2, Rbm8a, Rdh11, Shmt2, Pon2, Uqcrh, Ubqln1, Tmem97, Nipsnap3a, Pemt, Nupr1, Nfib, RGD1565157, Tm9sf2, Hspa8, Dnajc3, Sc5d, Ube2b, Aox1, Abcb11, Pon1, Stradb, Zfp36l1, Gch1, Idi1,
Sigmar1, Eef2, Mvk, Decr1, Atp5mc1, Acta2, Acat1, Ei24, Atp5f1c, Mrpl9, Psmb3, Adh1c, Tprg1l, Tuba1b, Ybx1, SULT1C1, Prdx4, Acsl5, Adh4, Psmb7, Txn1, Apoa1, Tmem248, Snx5, Acss2,
Alad, Vtn, Cfl1, Abhd2, Pxmp2, Acadl, Dnaja2, LOC685548, Osgin1, Canx, Cyp4f6, Aqp5, Psma4, Sdf2l1, Plbd2, Herpud1, Itih3, Sdc2, Creg1, Snrnp25, Mrps5, Cavin3, Cyp1a2, Tpt1, Chmp5,
Sult2a1, Ebp, Sec11c, Vps33b, Hmgcs1, Gdi2, Spon2, Fst, Hacl1, Chpt1, Gne, Rida, Apcs, Tfrc, C3, Slco2b1, Hmgn1, Arhgef28, Pck1, Cp

Down-regulated or lower (305):
Fasn, Ces1c, Baat, Icam1, Dcxr, Hao2, Haao, Tat, Lhpp, Tle5, G6pc1, Papss2, Kgd4, Lage3, Rbp1, Nr1h4, Abhd14b, Hsd3b7, Faap24, Retsat, Cenpi, Ppp4r3a, Prodh1, Park7, Tcp1,
Dpys, Fcna, Ace, Nrep, Azgp1, Pccb, Gstt3, Atp5po, Rraga, Bkgd, Phb2, Pabir1, Rps20, Apoa5, Rnase4, Urod, Tst, Cdo1, Carhsp1, Gls2, Napa, Ndufaf8, Tm4sf4, Sec22b, Tsc22d1,
Acly, Dhrs1, Mrps24, LOC120101643, Cmbl, Capn15, Psmg1, Pnp, Isca2, Rnf10, Dapk1, Tnf, Cela1, Ndufs7, Psmc2, Mtarc1, Prph, Nubp1, C1qbp, Cpb2, Nedd4, Echs1, Tmed7, RT1-Da, Hsbp1,
Perp, Acp3, Ctsh, Prdx2, Fmo5, Fmc1, Cyp2a2, G0s2, Smad5, Litaf, Papss1, Mif, Apoo, Nlgn2, Mrpl16, Inhbe, Wdr83os, Me1, Cideb, Apoe, Atp6v0b, Mcee, Polg2, St3gal6, Atp5mc3,
Mrps7, Acox2, Apoa2, Pbld1, Adipor2, Aldh3a2, Slc22a18, Ahcy, Itpa, Nop9, Apoc1, Cisd3, Adhfe1, Glod5, Rab38, Selenop, Plg, Qprt, Cd14, Cyp2e1, Ldha, Mgat3, Tmem256, Uqcrc2, Smagp,
Sert1, Rps15, Nptxr, Crb3, Fbp1, Rarres2, Echdc2, C5l1, Banf1, Acox1, Gpalpp1, Rpl10a, Pyroxd2, Cyp3a18, Uxt, Ephx2, Dnase1l3, Stac3, Serpina3m, Pitpnb, Nipsnap1, Tmed10, Gnmt, Sephs2, Cyp2c11,
Glyatl2, LOC302085, Gc, Pkig, Cib2, Mrpl42, Phpt1, Cyb5a, Pttg1ip, Abcb6, Uox, Ppa1, Dusp2, Hal, HIST1H4B, Ethe1, Bckdhb, Slc39a4, Sdhb, Map2k5, Mag, Srrm2, Gckr, Hmga2, Kynu,
Ugt2b15, Farsb, Bzw1, Atp1b1, Babam2, Insig2, Sds, Vdac2, Naxd, Pcca, Sumo3, Fahd2a, Srsf5, Cyp17a1, Pnrc1, Alb, Fam98a, Clcn1, Tacr1, Dgat2, Pfdn1, Cox18, Htra1, Rnf8, Tmem126a,
Pah, Mrpl17, Psma2, Msrb1, Akr1c14, Orm1, Cxcl12, Sptbn1, Slco1a1, Ndufb5, Pcyt1a, Aif1, Prodh2, Csad, Srd5a1, Agxt2, Ppif, Akr1d1, Pkdcc, Chst10, Grhpr, Helz2, Uso1, Spcs3, Tmem176a,
Tars1, RGD1561181, Smpd1, Glul, Rab17, Pth2r, Hoga1, Pklr, Ibsp, Mrps25, Adra2b, Tent2, Reep6, Hsd17b6, Polr2i, Clpx, Ndufb11, Tnfaip1, Mrpl30, Rrp7a, Mat1a, Hpn, Scn4a, Kmo, Ppp1r3c,
Selenbp1, Hrg, Adora3, Esd, Slc25a25, Dnajc15, Rps11, Pecr, Ccz1, Tln2, Slc35b4, Rps3a, Ca5a, Ip6k1, Atp5mc2, Sparc, Dmac1, Hadh, Comt, Popdc2, Eif4g2, Fetub, Med1, Akr1a1, Ca3,
Alas2, Abcc6, Wfdc2, Zfhx4, Swi5, HSD3B, Gldc, Cd74, Peli1, Fmo1, Gstm1, Gsta3, Rps6, Cyp7a1, Pts, Lamp1, Mmp2, Hspa5, Ttc13, Plpp3, Rpl12, Tyrobp, Serp1, Gjb1, Mrps16, Cox19,
Cyp2c22, Bri3, Pmpca, Rpl32
